Perturb_12662_KD_KPC1_SRP071659
Homo sapiens, Harmonizome dataset PerturbAtlas Signatures of Differentially Expressed Genes for Gene Perturbations

KD perturbation targeting KPC1 in melanoma WC00060 cell line (Study accession: SRP071659) (PerturbAtlas)

Set type: gene perturbation
Association: gene-gene perturbation associations by differential expression of gene A following perturbation of gene B
Measurement: gene expression by RNA-seq

Increased expression (12):
- SNX22 (sorting nexin 22)
- ATG10 (autophagy related 10)
- PKM (pyruvate kinase M1/2)
- S100A13 (S100 calcium binding protein A13)
- MXD3 (MAX dimerization protein 3)
- JSRP1 (junctional sarcoplasmic reticulum protein 1)
- DDTL (D-dopachrome tautomerase like)
- CIMIP2A (ciliary microtubule inner protein 2A)
- RMND5B (required for meiotic nuclear division 5 homolog B)
- IK (IK cytokine)
- MCMDC2 (minichromosome maintenance domain containing 2)
- MYL5 (myosin light chain 5)

Decreased expression (9):
GMPPB, LDLRAD2, MYEF2, BTD, PGF, TEKTIP1, LOC122455342, PLLP, SLC5A2
